CPC014 MCF7 6H-BRD-K70161581-10.0
Homo sapiens, Enrichr library LINCS L1000 Chem Pert

Set type: genes differentially expressed after treatment with a drug or compound
Resource: https://clue.io/

Up-regulated or higher (128):
AASS, ABCA4, ACVR1, ADH5, AGER, AKT1, AMDHD2, AP3D1, APBA1, APC, APC2, APIP, APOBEC3A, APOBEC3B, APOE, ARHGAP19, ARHGAP22, ARHGEF3, ARL4A, ASMTL, ATP11A, ATP5F1D, ATP6V0A1, BIRC2, BRAP,
BTD, BZW1, C11orf71, C19orf53, CACNA1G, CAPN10, CARD8, CARMIL1, CCNB2, CD300A, CD3E, CDC27, CDC42EP1, CEP76, CIZ1, CLDN7, CLTA, CNPPD1, COLGALT2, CORIN, CPD, CYP1A2, CYP4F11, DBP, DCAF11,
DCAF6, DCK, DGCR6L, DNAH3, DPYSL4, DTX2, ECHDC2, EIF3M, ELAVL2, ENC1, EPHX2, EPS8L2, ERAL1, ERG, FAIM, FAM135A, FLJ42627, FLNA, FRZB, FSTL3, GADD45B, GHR, GNL3L, GPATCH1, GRN,
GTF2H3, GYPA, HNRNPA3, HS3ST3A1, IFNW1, IFT122, ITGB3BP, JMJD7, JPT2, KAZN, KCNJ12, KCNJ3, KIR2DS5, LIMS1, LOC1720, NABP1, NEUROG3, NKAPD1, NOP14-AS1, NR1H2, NRL, NUP133, NUP42, PAX4, PAX8,
PDGFRA, PLCE1, PRCP, PRPH, PSG1, PTN, RAP1GAP, RASA3, RNASET2, SEC63, SGF29, SMYD3, SND1-IT1, STAT3, STIMATE, TANK, TCP11L1, TDRD3, TENT4A, TF, TLCD3A, UBQLN2, USP15, WSB1, ZNF148,
ZSWIM1, ZWILCH, ZWINT

Down-regulated or lower (51):
BAD, MYL9, ATP5MJ, ELMO1, GPR25, CIB2, BLOC1S1, TFDP1, ALDOC, PLK1, CHIC2, CDKL5, HROB, OPLAH, APAF1, CD86, RPN1, FERMT2, ANAPC5, ATP9A, EGFR, ARHGDIB, ASB1, PLCB3, COX7A2,
PCM1, CNIH1, MELK, HESX1, H2AC8, CD47, ATP2A3, COX7B, NPC1, LHX1, ZSCAN12, CNTLN, CYP2D6, CD3G, DAXX, CYP2A7, ATRAID, GPATCH3, CASP10, PSME2, LSR, STAT5B, TEX41, PRUNE1, ZNF91,
ZNF862
